Organism: Homo sapiens
Source: Enrichr library RummaGEO DrugPerturbations 2025
Set type: genes differentially expressed after treatment with a drug or compound
Resource: https://rummageo.com/

Up-regulated or higher (1682):
AACS, AAGAB, AAK1, AAMDC, ABAT, ABCA7, ABCC10, ABHD15, ABHD17C, ABHD2, ABHD3, ABHD8, ABTB1, ABTB2, ABTB3, ACAD10, ACAD8, ACADS, ACADVL, ACBD3, ACD, ACER2, ACOT9, ACOX1, ACSL1,
ACTR1A, ACVR1, ACVR2A, ACYP2, ADA2, ADAMTSL2, ADAMTSL5, ADAT1, ADCK5, ADD1, ADD3, ADGRA3, ADGRE2, ADGRE5, ADI1, ADIPOR1, ADIPOR2, ADM, ADRB1, AFF1, AFF4, AGA, AGFG1, AGFG2, AGTRAP,
AHCYL2, AHNAK, AHNAK2, AHR, AHRR, AKAP10, AKAP17A, AKNA, AKR7A2, AKTIP, ALDH9A1, ALOX5AP, ALS2, AMDHD1, AMPH, ANKIB1, ANKLE2, ANKRD13A, ANKRD13D, ANKRD44, ANKRD50, ANO3, ANO6, ANO8, ANO9,
ANTXR2, ANXA1, ANXA2, ANXA2R, ANXA4, ANXA5, AP1G2, AP1S2, AP5B1, AP5Z1, APLP2, APMAP, APOLD1, APPBP2, APPL2, ARCN1, ARFGEF2, ARFGEF3, ARHGAP1, ARHGAP12, ARHGAP18, ARHGAP26, ARHGAP4, ARHGEF11, ARHGEF12,
ARHGEF2, ARHGEF3, ARHGEF7, ARID3A, ARID3B, ARID5B, ARIH1, ARL3, ARL6IP1, ARL6IP5, ARL8A, ARMC7, ARSA, ARSD, ASAP1, ASAP3, ASF1B, ASPH, ATF5, ATF7, ATF7IP, ATG13, ATOSA, ATOSB, ATP10D,
ATP1B1, ATP2C1, ATP6V0B, ATP6V1B2, ATP6V1C1, ATP6V1D, ATP6V1E1, ATP6V1H, ATXN1, B2M, B3GLCT, B3GNT2, B3GNT8, B4GALT1, B4GALT4, BAG3, BAHCC1, BAIAP2, BAMBI, BAZ2B, BCL11B, BCL3, BCL6, BCLAF3, BCOR,
BCORL1, BECN1, BEST1, BHLHE40, BICDL1, BICRA, BIN2, BMF, BMP2K, BMPR2, BOD1L1, BRD1, BRD2, BRPF3, BSDC1, BTBD10, BTG1, C16orf54, C18orf32, C1GALT1C1, C1orf226, C1QL1, C1RL, C2CD4D, C2orf68,
C3, C3orf80, C5, C5AR1, C6orf47, C6orf89, CA13, CAB39L, CACFD1, CADPS, CALCOCO1, CALCOCO2, CALM1, CAMSAP2, CANT1, CAP1, CAPN5, CAPRIN2, CARD19, CARD8, CARMIL1, CASK, CASP2, CASP3, CASP4,
CASP6, CASP7, CASP9, CASTOR2, CASZ1, CBL, CBX4, CBX5, CBX8, CC2D1B, CCDC126, CCDC134, CCDC159, CCDC32, CCDC69, CCDC88B, CCDC9, CCDC97, CCNA1, CCNB1, CCND3, CCNDBP1, CCNE2, CCNL1, CCNL2,
CCNYL1, CCRL2, CD2BP2, CD300C, CD38, CD48, CD53, CD58, CD63, CD69, CD82, CD86, CDC25B, CDC42SE1, CDIPT, CDK11A, CDK13, CDK19, CDK2AP2, CDK5R2, CDK5RAP2, CDKL5, CDKN2B, CDKN2C, CDKN2D,
CDPF1, CDS2, CDYL2, CEMIP2, CENPN, CEP104, CEP164, CERK, CERS6, CES1, CFAP410, CFAP70, CFLAR, CFP, CFTR, CHKB, CHMP1B, CHMP5, CHMP7, CHORDC1, CHPF, CHPF2, CHRFAM7A, CHST1, CHST11,
CHST2, CHSY1, CHTF8, CIC, CIRBP, CITED2, CLASP1, CLCN3, CLCN5, CLDND1, CLEC12B, CLEC1B, CLEC2A, CLEC2D, CLIP1, CLIP2, CLIP3, CLN5, CLSPN, CLTA, CLTC, CLU, CMIP, CMTM6, CNEP1R1,
CNNM4, CNOT4, CNOT8, CNPY4, CNST, COG3, COL16A1, COLEC11, COLQ, COMMD3, COMMD6, COPA, COPB1, COPZ1, COQ10B, CORO1B, CPEB4, CPNE3, CPNE8, CPOX, CPPED1, CPQ, CR1, CREB3L4, CREBRF,
CRISPLD2, CRK, CRLF3, CRTAP, CRYBG3, CSNK1G1, CSRNP1, CSRNP2, CSRP1, CTC1, CTDSP2, CTNNA1, CTNS, CTSD, CTSO, CTTNBP2NL, CUEDC1, CXCL10, CYB561D1, CYB5D2, CYBA, CYLD, CYP1A1, CYRIA, CYSTM1,
CYTH1, CYTH2, DAAM1, DAB2IP, DACT3, DAG1, DALRD3, DAPK1, DAZAP2, DCAF5, DCBLD1, DCST2, DCUN1D3, DCXR, DDA1, DDX17, DDX5, DELE1, DENND5A, DENND6B, DGKE, DGKQ, DHDDS, DHH, DHX34,
DISP3, DLGAP4, DLK1, DLL1, DLX2, DMPK, DMTF1, DMWD, DMXL2, DNAAF9, DNAJB1, DNAJB12, DNAJB2, DNAJC1, DNAJC13, DNAJC3, DNAJC5, DNAJC6, DNASE1, DNASE1L1, DNM3, DNMBP, DNMT3A, DNPEP, DOCK10,
DOCK4, DOCK5, DOCK8, DOCK9, DOLK, DOP1A, DOP1B, DPF3, DPP3, DPYD, DPYSL3, DRC12, DUSP10, DUSP12, DUSP18, DUSP4, DUSP6, DYNC1LI2, DYNLT1, DYRK1A, DYSF, E2F2, E2F8, EBF1, ECE1,
ECM1, EDEM1, EEIG1, EEIG2, EFEMP2, EFNA4, EFNB2, EFR3A, EFR3B, EGFL7, EGR1, EIF5A2, ELAC1, ELF4, ELMO2, ELOF1, EMC10, EMILIN2, EML4, EMP1, ENC1, ENDOD1, ENDOV, ENTPD4, EPAS1,
EPG5, EPHX1, EPS8, ERC1, ERCC6, ERLIN1, ERLIN2, ERMAP, ERMP1, ERN1, ERP27, ESYT1, ETS2, ETV5, EVI2A, EVI2B, EVI5, EVI5L, EXOC2, EXT1, EXT2, EYA1, EZR, F11R, F8A1,
FAM111A, FAM117A, FAM120B, FAM13B, FAM149B1, FAM168B, FAM177A1, FAM20C, FAM222A, FAM234A, FAM43A, FAM89B, FAM91A1, FARP2, FBXL3, FBXL5, FBXO11, FBXO38, FBXW2, FCER1G, FCGR2A, FCGRT, FCHSD1, FFAR2, FGD3,
FGD6, FGFR3, FHIP1B, FIG4, FILIP1L, FKBP15, FKRP, FMNL1, FNBP1, FNBP1L, FNIP2, FOCAD, FOS, FOSL2, FOXC1, FPR1, FRAT1, FRMD6, FRMD8, FRRS1, FRYL, FTH1, FTL, FUCA1, FUCA2,
FXR1, FXR2, FYN, FZD1, FZD5, FZD7, FZD9, GABARAPL1, GABARAPL2, GABRB2, GAD1, GAK, GALNT10, GALNT6, GARRE1, GAS7, GATAD2B, GBA1, GBA2, GBP1, GCH1, GCHFR, GCLC, GDAP2, GDF11,
GDPD5, GFPT1, GGCX, GIGYF2, GIMAP1, GIPR, GLCCI1, GLCE, GLE1, GLI3, GLIPR1, GLIPR2, GLIS2, GLMP, GMFG, GMIP, GNA11, GNA12, GNAI3, GNB5, GNG2, GNS, GOLGA1, GOLGA2, GOLGA3,
GOLGA8K, GORAB, GPATCH2L, GPATCH8, GPR137B, GPR137C, GPR156, GPRASP2, GPRIN1, GPRIN3, GRHL1, GRIP2, GRIPAP1, GRK5, GSK3A, GSK3B, GSKIP, GSN, GSTK1, GSTM2, GSTM4, GTF2B, GTF2IRD2B, GYG1, H1-0,
H1-3, H2AC11, H2AC6, H2AX, H2AZ2, H2BC11, H2BC12, H2BC21, H3-3B, H3C7, H4C15, H6PD, HABP4, HACD4, HAUS8, HBEGF, HCFC2, HCK, HCLS1, HDAC11, HEATR5B, HECA, HECTD1, HECTD4, HEG1,
HELZ2, HERC5, HERPUD2, HEXA, HEXIM1, HGSNAT, HHEX, HIF1A, HIF1AN, HIPK1, HIPK2, HIPK3, HIVEP3, HLA-E, HLX, HMGB2, HMGCL, HMGN2, HMOX1, HOXA1, HOXA11, HOXA5, HPSE, HSPA1A, HUS1,
IBA57, ID2, IDH1, IDS, IER2, IER3, IER5, IFFO2, IFI16, IFI30, IFI35, IFI6, IFIT1, IFIT2, IFIT3, IFNAR2, IGBP1, IGF2R, IGSF3, IKBKG, IKZF1, IL10RA, IL10RB, IL17RA, IL1B,
IL3RA, ILRUN, IMPA1, INKA2, INO80C, INPP1, INPP4B, INPP5B, INPP5D, INPP5F, INPP5K, INSIG2, INSL6, INTS7, IQCN, IQGAP1, IQSEC2, IRAK2, IRF1, IRF2, IRF2BP2, IRF7, IRF9, IRGM, IRS1,
IRS2, IRX3, IST1, ITGA3, ITGA5, ITGA6, ITGAM, ITGAX, ITGB1, ITM2B, ITPKB, ITPR1, ITPR2, ITPRID2, ITSN1, IZUMO4, JAG2, JAK1, JAK3, JMJD1C, JOSD2, JPT1, JRKL, JUN, JUND,
JUP, KATNAL1, KBTBD2, KCTD10, KCTD21, KCTD5, KDM1B, KDM4B, KDM5A, KDM5B, KDM6A, KHNYN, KIAA0319L, KIAA0513, KIAA1191, KIDINS220, KIF13B, KIF16B, KIF23, KIF3B, KIF3C, KIF4A, KIF5C, KIFBP, KLC1,
KLF13, KLF2, KLF4, KLF6, KLHDC1, KLHL2, KLHL20, KLHL24, KLHL27, KLHL28, KLKB1, KMT2C, KPNA2, KRABD4, KREMEN1, KSR1, LAG3, LAIR1, LAMA5, LAMB3, LARP6, LASP1, LASP1NB, LATS2, LCMT2,
LCOR, LCP2, LDOC1, LEMD2, LENG1, LEPROT, LFNG, LGALS3, LGALS8, LGI3, LILRA3, LILRA5, LILRA6, LIN37, LMBR1L, LMNA, LMNTD2, LMO7, LMTK2, LNX2, LONP1, LPCAT3, LPIN1, LPIN2, LPP,
LPXN, LRCH1, LRCH3, LRCH4, LRG1, LRGUK, LRP10, LRRC25, LRRC71, LRRC8C, LRRFIP1, LTB, LUZP1, LY6G5C, LY96, LYN, MACF1, MAFB, MAFF, MAGED2, MAGEF1, MAGIX, MAML1, MAML2, MANBA,
MAP10, MAP1LC3B, MAP3K3, MAP3K5, MAP3K8, MAP3K9, MAP4K4, MAP7D1, MAPK1, MAPK7, MAPK8IP2, MARCHF2, MARF1, MARK2, MARK4, MAST3, MBD6, MBNL1, MBTPS1, MCF2L, MCL1, MCM3AP, MCOLN1, MCRIP1, MCTP1,
MCTP2, MCUB, MDGA1, MDK, MED13, MED13L, MED14, MED17, MED20, MEFV, MEGF9, MEI1, MEIS1, MEIS3, MERTK, METTL23, METTL25, METTL25B, MEX3B, MFHAS1, MFSD11, MFSD6, MGAT4A, MGAT5, MGST3,
MIA3, MICAL3, MICALL2, MIDEAS, MIDN, MKNK1, MKNK2, MKRN1, MLXIP, MMP15, MMP24OS, MOAP1, MOB3A, MOB3B, MOGAT1, MON2, MORC3, MOSPD1, MPG, MPO, MPP3, MPRIP, MRC2, MRPS6, MSS51,
MT2A, MTM1, MTMR12, MTMR3, MTRF1L, MVP, MXD1, MXD3, MXD4, MXRA7, MYADML2, MYBL1, MYH9, MYL12A, MYL12B, MYO1E, MYO1F, MYO1G, MYO5A, MYO9B, MYOF, MYT1, NABP1, NAGK, NAGLU,
NAPSA, NATD1, NAV1, NBPF1, NBPF12, NBPF15, NBPF20, NBR1, NCAM1, NCAPD2, NCAPH, NCEH1, NCF1, NCF2, NCK2, NCKAP1L, NCKAP5L, NCOA1, NCOA2, NCOA3, NCOA5, NDEL1, NDFIP2, NDRG1, NDST2,
NDUFV3, NECAB3, NECAP2, NEK9, NEO1, NEURL1B, NF1, NFATC2IP, NFIL3, NFKBID, NFKBIZ, NHERF1, NKIRAS2, NKX3-1, NLRP1, NLRP3, NOD2, NPC1, NPPC, NPTN, NPTXR, NQO1, NR5A2, NR6A1, NRBP1,
NUDT14, NUDT18, NUDT7, NUMA1, NXF1, NXN, OAS1, OASL, OAZ2, OCEL1, ODF2, OLFML2A, OLIG1, OMP, OPTN, OR4E2, OR51M1, OR5B21, ORAI3, OS9, OSBP, OSBPL11, OSBPL2, OSTF1, OSTM1,
OTUD7B, OTULIN, P4HB, PABIR1, PABIR3, PABPC1L, PAFAH1B1, PAG1, PALLD, PANX1, PAPLN, PAPSS1, PARP14, PARP4, PATZ1, PBLD, PBRM1, PBX3, PBXIP1, PCDHA6, PCGF3, PCNT, PCNX1, PCSK5, PCTP,
PCYOX1, PCYT1A, PDCL, PDE1B, PDE4DIP, PDE6D, PDE8A, PDHB, PDK3, PDLIM5, PDPK1, PDXDC1, PDZD2, PEX39, PGM3, PGPEP1, PHACTR4, PHC2, PHF1, PHLDA1, PHLDA2, PHLPP1, PHTF1, PHYH, PHYKPL,
PI4K2A, PIAS1, PICALM, PIGH, PIGU, PIK3C3, PIK3CG, PIK3R1, PIK3R3, PIKFYVE, PINK1, PIP4K2A, PIP4K2C, PIP4P2, PIP5K1A, PIP5K1B, PITPNA, PJA2, PKM, PLA2G15, PLA2G4A, PLCD3, PLD3, PLEK, PLEKHB2,
PLEKHG2, PLEKHM1, PLEKHO2, PLPP6, PLPPR2, PLS1, PLXNA2, PLXNA3, PLXNB3, PLXNC1, PNKD, PNKP, PNMA1, PNPLA2, PNPLA8, PNRC1, POC5, POLD4, POLN, POLR3GL, PPARA, PPDPF, PPFIA1, PPFIBP1, PPIC,
PPM1A, PPM1B, PPM1L, PPP1CA, PPP1R10, PPP1R12C, PPP1R13B, PPP1R15A, PPP1R18, PPP1R21, PPP1R9B, PPP2R5B, PPP3CB, PPP6R3, PRDM11, PRDM2, PRDX1, PRG2, PRICKLE1, PRKAR1A, PRKAR2B, PRKCA, PRKCB, PRKD2, PRRT3,
PRSS57, PSEN1, PTCH1, PTGER4, PTGS1, PTGS2, PTK6, PTMS, PTPDC1, PTPN1, PTPN12, PTPN9, PTPRA, PTPRC, PTPRE, PTPRH, PTPRJ, PTPRN2, PTTG1IP, PVALEF, PXDN, PYGB, QSOX1, RAB11FIP1, RAB18,
RAB2B, RAB33B, RAB37, RAB3B, RAB3D, RAB4B, RAB5B, RABEP2, RABGAP1, RABIF, RAC2, RAD54L2, RALB, RALGAPA2, RALGPS1, RANBP9, RAP1B, RAP1GAP2, RAP2B, RAPGEF1, RAPGEF2, RASA3, RASAL3, RASGRP3, RASSF2,
RASSF3, RASSF4, RBM18, RBM23, RBMS1, RC3H2, RCOR1, REC8, RECK, RECQL, RELCH, RELL1, REPS2, RERE, RETREG3, RGL2, RGS12, RGS2, RHBDD2, RHOC, RHOU, RIC1, RIOK3, RIPK1, RIPK3,
RIPOR2, RMC1, RNASE6, RNASEH2A, RNASEH2C, RNASEL, RND1, RNF130, RNF141, RNF146, RNF19A, RNF19B, RNF213, RNF216, RNF24, RNF38, RNF4, RNF6, RNFT1, RNPEP, RORA, RPS27L, RPS6KA2, RPS6KC1, RRAGA,
RRAGC, RRAS, RRBP1, RRM2, RSPH3, RSPRY1, RSRP1, S100A10, S100A13, S100A4, S100A8, S100A9, SAMD8, SAP30, SAR1B, SARAF, SASH1, SASH3, SCAMP2, SCARB2, SCARF1, SCG3, SCML1, SCN4B, SCO2,
SCPEP1, SCYL3, SDC4, SDSL, SEC14L1, SEC14L2, SEC31A, SECISBP2L, SEL1L3, SELENOS, SELENOW, SEMA4C, SEMA6A, SEMA6C, SEPHS2, SEPTIN10, SERAC1, SERINC1, SERINC3, SERPINB8, SERPINE1, SERPINI1, SERTAD1, SERTAD2, SESN1,
SESN3, SESTD1, SETD7, SETX, SFTPA2, SFXN5, SGK1, SGPL1, SH2B3, SH3BGRL3, SH3BP1, SH3BP5, SH3GLB2, SH3PXD2A, SH3PXD2B, SH3TC1, SHCBP1, SHISA2, SHMT1, SHOX2, SIK2, SIPA1L2, SIRT2, SKI, SLAMF1,
SLC12A4, SLC12A6, SLC12A8, SLC15A2, SLC23A1, SLC24A3, SLC25A25, SLC26A4, SLC2A3, SLC30A4, SLC30A5, SLC35E2B, SLC36A1, SLC37A1, SLC37A3, SLC38A1, SLC38A10, SLC38A12, SLC38A3, SLC39A9, SLC43A2, SLC44A1, SLC44A2, SLC45A3, SLC4A2,
SLC4A8, SLC5A3, SLC66A3, SLC67A1, SLC6A6, SLC6A8, SLC9A1, SLC9D1, SLCO4C1, SLFN5, SLX4, SMAD3, SMAD7, SMG6, SMIM14, SMIM3, SMPD1, SMUG1, SMURF1, SMYD2, SNAP29, SNN, SNTB1, SNTB2, SNX1,
SNX11, SNX20, SNX29, SORBS1, SOS2, SOX4, SP8, SPAG4, SPAG5, SPAG6, SPAG9, SPATA2L, SPECC1L, SPG11, SPINDOC, SPPL2A, SPRING1, SPRY2, SPRY4, SPSB1, SPTAN1, SQSTM1, SRD5A1, SRGAP1, SRGAP2,
SRGAP2B, SSBP2, SSBP3, SSH1, SSH2, SSH3, ST3GAL1, ST3GAL2, ST3GAL5, STAC3, STAM2, STAMBP, STAT1, STAT2, STAT3, STIM1, STIM2, STING1, STK10, STK17B, STK24, STK38, STOX1, STRIP2, STRN3,
STS, STX11, STX12, STX16, STX1A, STX2, STX3, STX6, STX7, STXBP5, STYXL1, SUFU, SUMF1, SUN1, SUN2, SURF1, SUSD1, SUSD6, SWT1, SYAP1, SYK, SYNGAP1, SYNJ1, SYNRG, SYS1,
SYT12, TAB2, TAF10, TANC1, TANK, TAOK3, TAX1BP3, TBC1D10A, TBC1D10B, TBC1D12, TBC1D20, TBC1D3L, TBC1D7, TBC1D8, TBX10, TCF7, TCHH, TDRD7, TECPR1, TEN1, TENT5C, TEP1, TES, TESK1, TESK2,
TFCP2, TG, TGFA, TGFB1, TGFBR1, TGFBR2, TGIF1, TGM2, THAP8, THBD, THEMIS2, TIGAR, TIMELESS, TIMP2, TINF2, TIPE1, TIRAP, TK2, TLE4, TM2D3, TMBIM6, TMCC1, TMEM106A, TMEM127, TMEM154,
TMEM164, TMEM179B, TMEM191C, TMEM255B, TMEM44, TMEM50A, TMEM59, TMEM71, TMEM91, TMOD1, TMOD2, TMSB10, TMSB4X, TMT1A, TMTC2, TNF, TNFAIP2, TNFRSF10B, TNFRSF10D, TNFRSF11A, TNFRSF12A, TNFRSF21, TNFSF10, TNFSF9, TNIP1,
TNK2, TNKS2, TNNT1, TNRC18, TNRC6B, TNRC6C, TOM1, TOM1L2, TOR1B, TOR4A, TOX4, TP53INP1, TP53INP2, TPM4, TPMT, TPPP, TPST1, TPT1, TRADD, TRAF1, TRAF3IP3, TRAF6, TRAFD1, TRAK2, TRAM2,
TRAPPC10, TRAPPC14, TRIB1, TRIM21, TRIM23, TRIM26, TRIM36, TRIM5, TRIM52, TRIM58, TRIM6-TRIM34, TRIM62, TRIM66, TRIM68, TRIM69, TRIM73, TRIP12, TRIP4, TRPM4, TSC22D2, TSC22D3, TSC22D4, TSEN34, TSG101, TSPAN3,
TSPAN5, TSPOAP1, TSPYL1, TSTD1, TTC17, TTC21A, TTC31, TTPAL, TTYH3, TUFT1, TULP3, TUT4, TUT7, TWSG1, TXK, TXNDC12, TXNIP, TXNRD1, TYROBP, UBA7, UBALD2, UBE2D4, UBE2F, UBE2Q1, UBE2Z,
UBE3B, UBR2, UBR3, UEVLD, UNC119, USB1, USP11, USP24, USP32, USP53, USP9X, UTRN, UXS1, VAMP2, VAMP3, VANGL1, VASH1, VCL, VEZF1, VIM, VIPAS39, VMAC, VMP1, VOPP1, VPS26C,
VPS33B, VPS39, VPS45, VSIG2, VSIR, VWA5A, VWA5B2, WAC, WBP1L, WBP2, WDFY3, WDR11, WDR20, WDR26, WDR47, WDR7, WDR97, WIPI1, WNK1, WSB1, WSB2, WTAP, WWC3, WWP1, XKR7,
XPR1, XYLT1, YBEY, YIPF1, YKT6, YPEL2, YPEL3, YPEL5, YTHDF3, ZBED6, ZBTB4, ZBTB42, ZBTB43, ZC3H13, ZCCHC14, ZCCHC2, ZCCHC24, ZDHHC13, ZDHHC17, ZDHHC24, ZDHHC7, ZER1, ZFAND3, ZFHX3, ZFP36,
ZFYVE1, ZFYVE16, ZKSCAN2, ZMAT3, ZNF266, ZNF318, ZNF333, ZNF362, ZNF367, ZNF45, ZNF469, ZNF503, ZNF557, ZNF609, ZNF641, ZNF655, ZNF697, ZNF699, ZNF703, ZNF707, ZNF713, ZNF79, ZNF799, ZNF837, ZNF843,
ZNRF1, ZRSR2, ZSCAN16, ZSWIM4, ZSWIM6, ZSWIM8, ZWINT

Down-regulated or lower (268):
AATF ACSL5 ACTL8 ADAT2 AGPAT4 AIFM1 AJUBA AK8 ALDH18A1 ALDH1B1 ANAPC1 ANKRD33B APBB2 ASB13 ASPHD1 ASS1 ATF4 ATP5MC1 ATXN7L1 AZU1 BTK BZW2 C1QBP CACNA2D3 CCDC106
CCND2 CDC25A CHST10 CMSS1 COPS4 COQ8A COX5A CST7 CTU2 CUTC DCAF13 DCAF4 DCTPP1 DEPTOR DERL3 DESI2 DFFB DHODH DKC1 DUSP16 DUSP2 DUSP3 DYRK4 EARS2 ECI2
ECPAS ECSIT EEF1AKMT3 EEF2KMT ENKD1 ENTR1 FAM162A FAM234B FAM78A FARP1 FCER2 FCN1 FERMT1 FJX1 GAR1 GARS1 GCSH GEMIN8 GNPDA1 GRB10 GSAP GTPBP4 HADH HLF HNRNPA1
HNRNPD HNRNPL HSP90AB1 HSPA9 HSPE1 IARS1 IFT57 IL32 IPO5 IQCK IRAG1 IRF8 JADE1 KARS1 KAT14 KCNE3 KCTD15 KICS2 KNOP1 KREMEN2 LARS1 LDAH LIAS LRIG3 LRRC8D
LSP1 LTAP1 MACROD1 MAP3K21 MAP4K1 MCM6 MDN1 MECR METAP1D MFNG MGST1 MICOS10-NBL1 MICOS13 MIIP MKKS MLC1 MLKL MORN2 MRM1 MRPL11 MRPL12 MRPL3 MRPL37 MRPS18B MRPS27
MRPS9 MRTO4 MS4A3 MTA3 MTHFD1L MTHFD2 MTURN MX2 MYC NARS1 NAT10 NCS1 NEIL2 NEU3 NHP2 NHSL1 NME8 NOLC1 NTRK3 NUBPL NUDC NUP160 NXT1 OR10A3 OXNAD1
PA2G4 PADI2 PCOLCE2 PDCD2L PDE4B PER3 PFAS PHACTR1 PHB2 PIK3IP1 PLAC8 POLR1B POU6F1 PPA1 PPIH PPIL1 PPP1R14B PRDX4 PRMT3 PRMT6 PRRT4 PRSS12 PSMA6 PSMD14 PTCD3
PYGL RAB6B RAB7B RAD51D RAI1 RCAN1 RCL1 RCN1 REXO2 RGL4 RPL13A RPL5 RRP1B RRS1 RSAD1 SAAL1 SAMD13 SATB1 SCD SEMA3G SERPINB2 SET SFXN4 SLC1A3 SLC25A43
SLC27A2 SLC2A5 SLC35F2 SLC3A2 SLC7A1 SMYD5 SORD SOS1 SPON2 SPTA1 SPTB SRPRB SRRM3 STARD7 STOML2 SUGCT SUPV3L1 SURF6 TACO1 TAF4B TBXA2R TCEA3 TFAP4 TGIF2 THTPA
TIMM44 TIMM50 TIPIN TMEM183A TMEM186 TMEM229B TMEM231 TMEM97 TNN TOMM5 TOP1MT TRA2B TRIM14 TRIM65 TRIM71 TRIP13 TRUB2 TSEN2 TSKU TSPAN10 TSPAN18 TSR1 TUBGCP4 TWNK UMPS
UNC5C USP25 USP32 WDR12 WDR3 WDR4 WDR43 WDR5 XPO5 XRCC6 YARS1 YDJC ZFP90 ZHX2 ZNF202 ZNF395 ZNF689 ZNHIT6

Gene set: GSE152441,GSE152442 0 V 2 FOLIC ACID HUMAN
Study: GSE152441, GSE152442
